CPC018 A549 24H-geldanamycin-10.0
Homo sapiens, Enrichr library LINCS L1000 Chem Pert

Set type: genes differentially expressed after treatment with a drug or compound
Resource: https://clue.io/

Up-regulated or higher (99):
- ACKR4 (atypical chemokine receptor 4)
- ACSL5 (acyl-CoA synthetase long chain family member 5)
- ADAMTS8 (ADAM metallopeptidase with thrombospondin type 1 motif 8)
- AKIRIN2-AS1
- AKR1A1 (aldo-keto reductase family 1 member A1)
- APAF1 (apoptotic peptidase activating factor 1)
- ASF1A (anti-silencing function 1A histone chaperone)
- ATOSB (atos homolog B)
- ATP5PF (ATP synthase peripheral stalk subunit F6)
- ATP6V0E1 (ATPase H+ transporting V0 subunit e1)
- B3GNT1
- BAG3 (BAG cochaperone 3)
- BAIAP2 (BAR/IMD domain containing adaptor protein 2)
- BRD3OS (BRD3 opposite strand)
- BTF3P11 (basic transcription factor 3 pseudogene 11)
- CALD1 (caldesmon 1)
- CALU (calumenin)
- CASKIN2 (CASK interacting protein 2)
- CBFA2T2 (CBFA2/RUNX1 partner transcriptional co-repressor 2)
- CCKBR (cholecystokinin B receptor)
- CD40 (CD40 molecule)
- CEP68 (centrosomal protein 68)
- CGA (glycoprotein hormones, alpha polypeptide)
- CLU (clusterin)
- COL4A3 (collagen type IV alpha 3 chain)
- COX7A2 (cytochrome c oxidase subunit 7A2)
- COX7B (cytochrome c oxidase subunit 7B)
- CSNK2A1 (casein kinase 2 alpha 1)
- CUL5 (cullin 5)
- CYP1A2 (cytochrome P450 family 1 subfamily A member 2)
- CYP2A7P1 (cytochrome P450 family 2 subfamily A member 7 pseudogene 1)
- CYTH1 (cytohesin 1)
- DCAF11 (DDB1 and CUL4 associated factor 11)
- DLX5 (distal-less homeobox 5)
- DTL (denticleless E3 ubiquitin protein ligase adapter)
- DTX2 (deltex E3 ubiquitin ligase 2)
- ECH1 (enoyl-CoA hydratase 1)
- ECPAS (Ecm29 proteasome adaptor and scaffold)
- EIF3A (eukaryotic translation initiation factor 3 subunit A)
- ENSA (endosulfine alpha)
- EP300 (EP300 lysine acetyltransferase)
- FBXO24 (F-box protein 24)
- FGA (fibrinogen alpha chain)
- FRY (FRY microtubule binding protein)
- FZD9 (frizzled class receptor 9)
- GM2A (ganglioside GM2 activator)
- GMFB (glia maturation factor beta)
- HAUS5 (HAUS augmin like complex subunit 5)
- HNRNPDL (heterogeneous nuclear ribonucleoprotein D like)
- HSPA1L (heat shock protein family A (Hsp70) member 1 like)
- IDS (iduronate 2-sulfatase)
- IFNGR1 (interferon gamma receptor 1)
- IFNW1 (interferon omega 1)
- IGFBP1 (insulin like growth factor binding protein 1)
- IL12A (interleukin 12A)
- IL16 (interleukin 16)
- ITPR1 (inositol 1,4,5-trisphosphate receptor type 1)
- KCNF1 (potassium voltage-gated channel modifier subfamily F member 1)
- KDR (kinase insert domain receptor)
- KIF15 (kinesin family member 15)
- KIF17 (kinesin family member 17)
- KLF3-AS1 (KLF3 antisense RNA 1)
- KLHL26 (kelch like family member 26)
- LHX1 (LIM homeobox 1)
- LIG3 (DNA ligase 3)
- MIA2 (MIA SH3 domain ER export factor 2)
- MPP3 (MAGUK p55 scaffold protein 3)
- MSX1 (msh homeobox 1)
- NOSIP (nitric oxide synthase interacting protein)
- NOX4 (NADPH oxidase 4)
- NPAS2 (neuronal PAS domain protein 2)
- NPM1 (nucleophosmin 1)
- NPM3 (nucleophosmin/nucleoplasmin 3)
- NRG1 (neuregulin 1)
- OPTN (optineurin)
- PMS2P1 (PMS1 homolog 2, mismatch repair system component pseudogene 1)
- PREPL (prolyl endopeptidase like)
- PRNP (prion protein (Kanno blood group))
- PRR14 (proline rich 14)
- PSMB5 (proteasome 20S subunit beta 5)
- PTGES (prostaglandin E synthase)
- PUS7L (pseudouridine synthase 7 like)
- SERPINA6 (serpin family A member 6)
- SHTN1 (shootin 1)
- SPAG1 (sperm associated antigen 1)
- SUGCT (succinyl-CoA:glutarate-CoA transferase)
- SYP (synaptophysin)
- TADA3 (transcriptional adaptor 3)
- TAFAZZIN (tafazzin, phospholipid-lysophospholipid transacylase)
- TDRD3 (tudor domain containing 3)
- TGFB1 (transforming growth factor beta 1)
- TMEM161A (transmembrane protein 161A)
- TNFRSF10B (TNF receptor superfamily member 10b)
- TP53BP1 (tumor protein p53 binding protein 1)
- ULK2 (unc-51 like autophagy activating kinase 2)
- ZNF33B (zinc finger protein 33B)
- ZNF821 (zinc finger protein 821)
- ZNF83 (zinc finger protein 83)
- ZNF862 (zinc finger protein 862)

Down-regulated or lower (104):
AMDHD2, TMCO1, GABRG2, KNOP1, YME1L1, CHRNG, CHPF2, BTD, BFAR, GNPAT, CSTF1, GARS1, LDLRAP1, ABCC3, FAM149B1, CLPTM1, PIN1, ADAR, DNAH6, ACTG1, GGTLC1, EXOC6B, EIF2B3, NALF2, RAB4A,
CCDC33, AURKA, HNRNPH3, CDK13, SH3BP5, GIP, DPT, COG7, RRP8, RAB31, CADM4, CPNE6, NR3C2, APEH, ADSS2, MRPS16, FAT1, L1CAM, ATP6V1D, AKAP17A, CD320, HEMK1, ASPH, FYN, EPHA3,
DPY19L2P2, DLK2, AOX1, CD58, GFI1B, PPP2R5D, TSPAN6, MAPKAPK5, KIAA0753, ALX3, ACAT2, USP6NL, HADHB, CLDN18, HAS1, ATF4, RAB27A, DUOX2, IRF1, GLP2R, SNCA, ARPC2, TSPAN4, CIAO3, ARFRP1,
CREBL2, FOXG1, HNRNPH2, GNA11, CDC45, FMO2, AMACR, AGL, TOR1A, KIF14, GAS2L1, FAIM, CDC40, ANKRA2, IGFBP3, CEP85, SLC5A6, PLSCR1, PTPRC, AP1M2, DNPH1, HLA-DRA, IL4R, NPRL2, RPL18,
ATXN7L1, CACNA1I, CASP2, CARMIL1
